Set: puromycin, EC50, 3 d 439530 human GSE6930 sample 3269
Species: Homo sapiens
Database: Enrichr library Drug Perturbations from GEO
Study: GSE6930
Set type: genes differentially expressed after treatment with a drug or compound
Resource: http://www.ncbi.nlm.nih.gov/geo/

Up-regulated or higher (242):
NAA50, H2AZ1, PSMB4, ZNF146, PTRH2, CEBPG, PPT1, RPS18, MYOM2, PSMC1, RNPS1, NELL2, COX7B, RPA2, MORF4L1, MRM3, MTHFD2, ZNHIT6, RPS27A, SMG1P2, GTPBP4, LRRC47, TRIB1, ENAH, CASC3,
NCOA6, CDH11, PITPNB, TIMP3, TXNRD1, ARMCX6, CERS2, CRA, LDHB, MLLT11, MPHOSPH6, FNBP4, GNG12, TUBA1B, MRPL15, MDFIC, CSTF3, MKNK2, DNTTIP2, SEC24B, DDX21, MACROH2A2, EIF2S2, JUN, GRP,
DDX3X, PSMA6, FOS, DDX5, NOP53, HNRNPA2B1, VPS26A, SET, UBR4, RPS24, RPS15, RAN, DAP3, TUBA1C, UPF3B, XPOT, NOP56, SYF2, TRIB3, BCAS2, KANSL2, RPAP3, NPM1, FTH1, RAP1A,
ANAPC13, RPS20, RPL32, POLD3, RAE1, CKS2, RPL5, SMARCE1, YWHAQ, CEBPB, CAB39, CNBP, CENPU, YRDC, JADE3, GJA1, RPL34, ZFAND5, RPLP0, CFL1, MED17, SMC6, RPL39, TUBB6, MORF4L2,
GGCT, KDM3A, TOPBP1, EIF3L, FAM168B, IMPDH2, TXNL1, SLIRP, ZNF263, CES1, MIB1, PLOD2, SLC38A2, RPL21, STEAP1, RPL12, LUC7L3, EAPP, WASHC2C, LIN7C, RPL37, ZNF84, GADD45A, CSNK2A2, TPT1,
IRS2, H3-3A, SINHCAF, RPL23A, GNL3, CALM1, RPS12, EEF1A1, RBBP8, RPLP1, RPL4, NASP, SNRPE, SFPQ, CDC123, SLC7A5, RPL19, TMSB4X, INA, TRMT5, NBPF15, TSPYL5, RPS19, EIF5, ATP1A1,
DEK, ARL6IP1, SMNDC1, ENY2, AKAP12, TMEM70, CAV1, GNL2, HSPA1A, C8orf33, NFIL3, RPS3A, CCT8, RPL41, HNRNPDL, TCEA1, HNRNPR, KDSR, MOAP1, RBM39, SLC3A2, FAT4, MYL12B, ATF4, YBX1,
ANXA1, ABHD6, EFNB2, ACTB, CCNB1IP1, GABARAPL2, UQCRH, DDIT3, HNRNPA1, NBPF14, DYNLT3, SEM1, CIRBP, CROCCP2, LBH, KHDC4, BAMBI, RBM15, FAT1, PEA15, RPL24, NOL8, NOTCH2NLA, SLC38A1, NUDT11,
NR0B1, RPL6, IER2, EIF4A2, MAFB, FTL, SAE1, MYC, GTF2B, UAP1, FTH1P5, MGST3, TTC17, DNAJA1, HDLBP, TWIST1, SGK1, LSM1, YPEL5, SH2B3, PMAIP1, THOC1, RPS27, DDX46, COCH,
PRDX1, GABARAPL3, HMGN2, RPS4X, SOD1, DCP2, APEX1, NCAPG, DAPK1, SERINC1, ITGAE, ITGB3BP, TCP1, ORC6, UQCRFS1, AMIGO2, RPL11

Down-regulated or lower (358):
PTTG1IP, CRELD2, EIF3I, DCTPP1, PRMT1, MRPS16, MIF, RAB13, LMNB1, TRIM28, EPHA2, TIMP1, NPTN, IMP3, ARPC2, MAGED1, TFPI2, PKM, ACAT2, MARCKS, PHB2, MTHFD1, TRAPPC2L, HACD3, MRPL42,
GLUD1, ACADM, RPL36, HIRA, NAT10, PSMG2, DBI, PUF60, SLC35B1, GHITM, PPP1R14B, LSM4, VAT1, GNB2, LDHA, POLR2L, FZD2, CORO1C, EEF2, MRPL12, NPY5R, ERP29, TMEM97, LMBRD1, OLFML3,
SNRPA, TMSB15A, RPS3, GPX4, ATP6V1F, ARF1, ZYX, LIPA, CYCS, PLCXD1, PIMREG, SEC11A, NDUFS5, MTCH2, HSPB1, DSTN, SRSF2, SRM, SSR2, PSMB3, AP2S1, CCNG1, S100A11, IGFBP2, FADS1,
HSPA5, SOX9, NRDC, ARHGDIB, TNC, HSD17B7, MMADHC, MRPL39, RPL8, PDCD6IP, RPS9, QARS, PDHB, TUBA1A, ATP6V0B, SRSF1, ATP5PO, PJA2, CNDP2, DNAJC25-GNG10, COPE, COX8A, HSD17B10, LYPLA1, ADH5,
GNG11, LGALS1, TKT, NUTF2, LAP3, POLR2G, PSAT1, VASP, ATP5PF, ITGA5, EEF1B2, RPL29, GABARAP, PDE1A, CD99, EIF5A, UBA1, PXDN, CYP51A1, FADS2, ARHGEF6, QPRT, DDA1, IFITM3, PFN1,
TUBB4B, LSM7, DBN1, STIP1, INSIG1, NTS, GSTP1, FKBP1A, IL1RAP, SNX3, TMED2, XRCC5, NUDT4, PPIB, SSRP1, CKAP4, ATP1B1, NRN1, PDIA6, LOXL1, CSTB, CS, EIF4G1, H4C3, GDI2,
UCP2, EMP3, SLC25A1, RPL7A, PSMD7, RPL13, STRA13, ECM1, SLC26A2, NDUFS6, ILK, NDUFAB1, CARHSP1, LIN28A, TMED10, BANF1, MRPL23, TMEM258, GMPS, FN1, ACSL3, GPI, SLC25A13, NDUFV1, COL1A2,
NCKAP1, IARS1, ACTN1, SERPINH1, FSCN1, PCBP1, PSMD8, PCLAF, NT5DC2, ZIC1, PDIA3, ATP6V1G1, TMEM147, EIF2S3, AKR1A1, APLP2, NDUFB3, ATP5F1C, HNRNPL, PGAM1, CSNK2B, YWHAE, ANP32A, SLC25A6, RCC1,
AP2M1, UQCR10, HMGA2, CLTC, TRMT112, SERPINE2, RHBDL2, ZMPSTE24, VIM, DDOST, FBN2, PHLDA2, PGRMC1, HYOU1, NDUFA13, SSR1, EIF4EBP1, CTSC, SEC61A1, ATP5PB, PCDHGA1, FDPS, GLG1, TPM4, PFN2,
SDCBP, NME2, GNG5, RPL35, SPAG7, ATOX1, SPCS2, COX5A, GSTO1, CDKN3, NKX2-2, PGD, GLRX, NDUFV2, CNPY2, CYC1, FASN, GPX1, ALDOA, CHCHD2, MYH10, ERH, UBE2C, MLH1, ITGB2,
SH3BGRL3, ECI2, KRT18, JTB, GANAB, ADSL, FDFT1, PLK1, DUT, CRLF1, NDUFS2, CIAO2B, GINS4, MLF2, HSD17B12, PABPC1, RPN2, MANF, CDK2AP1, COX6B1, GNB1, HK1, ME2, SEH1L, U2AF1,
HMGN3, ALDH18A1, CD63, UBE2M, NME4, MMP1, NDUFB4, P4HB, GALNT7, JAK1, TXNDC5, CAPN2, SOX11, ESYT1, SEC61B, SNRPB, WARS1, NCOA4, DYNLL1, LRRC17, NUCKS1, RUVBL1, DYNLRB1, CLIC1, DLST,
TAGLN2, PPP1CA, TNKS2, SERP1, MSMO1, PPA1, CAPNS1, SEC61G, TSPAN13, TTLL12, SNRNP25, ARF3, BSG, C19orf53, TNFAIP6, DHCR24, PEG10, EMG1, DYNLT1, TAF10, CSRP1, NHP2, ACLY, CDK4, TIMM8B,
UBE2S, HSPE1, HDAC1, ATP5F1E, LAMC1, APH1A, STT3A, GCSH, AHCY, ZMIZ1, WDR77, RPA3, DHCR7, SCD, RPL9, CUTA, AKR1B1, SRPRA, CBS, RCN2, ARMCX2, HINT1, BOLA2, MDH2, PLVAP,
IDH1, TMEM109, SLC20A1, RBBP4, CHST6, HSP90B1, TIMM10, EIF3C
